bufexamac
Homo sapiens, Harmonizome dataset LINCS L1000 CMAP Chemical Perturbation Consensus Signatures

Set type: small molecule perturbation
Association: gene-small molecule associations by differential expression of gene following small molecule perturbation
Measurement: gene expression by L1000 assay

Increased expression (10):
PRPF18, RPRM, RPP38, CALCA, MDFIC, KIF1A, ACAT2, ITGB1, MPDZ, FMO4

Decreased expression (12):
MAP7, TSPAN4, E2F2, BEGAIN, RELB, CSRP1, KNTC1, CDC25B, RPL10L, PREB, SEPTIN4, SUV39H1
